TBX20
Homo sapiens, CM4AI KOLF21J CRISPRi Gene Perturbation Atlas, Harmonizome

Up-regulated genes (217):
A3GALT2, ACKR5, ACOT12, ADCY8, ADGRG7, AGBL4, AGFG1, AGR3, ALOX5AP, AMZ2, ANAPC7, ANKRD34A, APBB1IP, APOC2, APPBP2, ARG1, ARL14EPL, ASAH2, ASB10, ASB5, ATOH8, ATP5MK, BATF, BHMT2, BIRC3,
BMP8B, BMX, BTN3A2, BTNL3, C11orf96, C22orf42, C5orf46, C7orf33, CBL, CCDC154, CCDC190, CCDC27, CCDC87, CCSER2, CD22, CD3D, CENPF, CEP70, CFAP99, CGB2, CHST11, CIMIP6, CLCA4, CLCF1, CLCNKB,
CLDN22, CLK2, CMTM1, CNTNAP4, COL6A1, CRTAC1, CSF1R, CSNK2A3, CXCL13, DDTL, DNAI2, DPPA3, DPYSL3, EIF4G3, ELSPBP1, EME2, EMP1, EN1, ENAM, EOMES, EQTN, ERFE, FADS3, FAM107A, FAM209B,
FAM217A, FAM90A11, FAM90A24, FEN1, FRAT1, GABRD, GALR2, GBP5, GGT5, GJA10, GMCL1, GNG8, GOLGA6L4, GOLGA8J, GPBAR1, GPD1, GPR150, GPR21, GSG1, GSTT2, HES3, IFITM10, IL10RA, IL22RA1, IL33,
IL6, ITGA8, ITGBL1, ITIH2, KCNK4, KLK3, KLK7, KLRD1, KNG1, KRT80, LHCGR, LIPJ, LORICRIN, LRRC46, LRRC63, MAGEC3, MARK3, MCEE, MDFIC2, MEIOSIN, MIA, MOS, MRPL49, MRTFA, MSC,
MYBPC3, MYCT1, NAT16, NKX2-4, NPC1L1, NPIPB8, NTNG1, NTRK1, NYAP2, OR10G3, OR2A12, OR2A5, OR2AG1, OR2L2, ORC1, OSTN, PALM3, PAX3, PCDHB6, PCDHGA7, PCNT, PEX11G, PGAM4, PIWIL1, PLEKHM1,
PRR15L, PSMC3IP, PTGFR, QRFP, RAB7B, RAD9B, RALA, RFPL2, RGS11, RGS9BP, RGSL1, RMDN3, RNF139, RSAD2, RTP1, SAXO5, SCN10A, SDR42E2, SELE, SERPINB12, SH3BGRL2, SH3BP1, SLC17A2, SLC17A3, SLC35G6,
SLC36A2, SLC39A12, SLITRK4, SMCO1, SMIM47, SOHLH1, SPATA20, SPATA31F1, STAB1, STARD6, STIM2, SYNRG, TBX1, TBX21, TCP11X2, TEKT5, TH, TLR8, TMEM183A, TMEM235, TMPRSS5, TMX2, TNFAIP1, TNFSF8, TOMM5,
TPPP3, TREH, TRIM29, TRIM46, TRIM74, TSHZ1, TTC8, TXNDC8, UBA7, UBAP1L, USP26, WNT16, WNT9B, ZFP64, ZNF174, ZNF766, ZNF773
